CPC012 A549 6H-BRD-K82837433-10.0
Homo sapiens, Enrichr library LINCS L1000 Chem Pert

Set type: genes differentially expressed after treatment with a drug or compound
Resource: https://clue.io/

Up-regulated or higher (108):
ABCA4, ACAA2, ACVR1, ADCY2, ADH5, ADSL, AKT1, ALDH18A1, ALG8, AP2S1, AP3S2, APC2, APLNR, APOC4, APOE, ARHGAP19, ASGR2, ATN1, ATP9A, BABAM2, BIRC2, BRAP, BRCA2, C19orf53, C5,
CCDC81, CCNB2, CD300A, CD44, CD55, CDC42EP1, CEP76, CLCNKB, COCH, COL4A3, CPD, CTLA4, CUL9, CYP2E1, DCAF11, DDB2, DEFB1, DHX9, DKFZP434A062, DPF2, EIF3M, EPS8, ERAL1, FLJ42627, FUBP1,
FYN, GADD45B, GHR, GJB3, GP6, GPATCH1, GRN, GTF2H3, GYPA, HDGFL3, HGD, HNRNPA3, HS3ST3A1, ID4, IFT122, IL16, IPO7, ITGA2, ITGA4, ITGA7, ITGB3, JMJD7, JUN, KLHL20, LIMCH1,
LINC00574, MAP4K5, NAV2, NKAPD1, NOS3, NOSIP, NPBWR2, NR2F6, NUP42, OGFRL1, PAX4, PDGFRA, PLCE1, PMP22, PMPCA, PNLIPRP2, PPP1R9A, PSMB8, PTN, RAD50, RFX5, RNF167, RNPS1, SEC63, SLC35A1,
ST3GAL6, STIMATE, TANK, TCP11L1, TGM1, TJAP1, TLCD3A, ZC3H7B

Down-regulated or lower (38):
CDK16, CCNC, DAXX, STAT5B, BOP1, EML3, CEP135, RASGRF1, ARHGEF17, CTDNEP1, H3C11, NOL3, CD86, EID1, FERMT2, CLINT1, ARL2BP, FFAR2, PHKB, EGFR, ACOX1, OXCT1, TFDP1, PLEKHH3, MYL9,
ETHE1, CDKL5, OGDH, ATP2B2, RAB4A, FAM120A, PHC1, C6orf62, GFI1B, CTRB2, ATP2B1, CCNF, CEMIP2
